Organism: Homo sapiens
Source: Enrichr library LINCS L1000 Chem Pert
Set type: genes differentially expressed after treatment with a drug or compound
Resource: https://clue.io/

Up-regulated or higher (141):
- ABCC2 (ATP binding cassette subfamily C member 2)
- ACP1 (acid phosphatase 1)
- ACTN2 (actinin alpha 2)
- AGGF1 (angiogenic factor with G-patch and FHA domains 1)
- AKAP8L (A-kinase anchoring protein 8 like)
- AKAP9 (A-kinase anchoring protein 9)
- APEH (acylaminoacyl-peptide hydrolase)
- APOL3 (apolipoprotein L3)
- APOL5 (apolipoprotein L5)
- ASRGL1 (asparaginase and isoaspartyl peptidase 1)
- ATG4B (autophagy related 4B cysteine peptidase)
- ATP11B (ATPase phospholipid transporting 11B (putative))
- ATP1B2 (ATPase Na+/K+ transporting subunit beta 2)
- ATP2C1 (ATPase secretory pathway Ca2+ transporting 1)
- ATP6AP2 (ATPase H+ transporting accessory protein 2)
- AURKA (aurora kinase A)
- BATF (basic leucine zipper ATF-like transcription factor)
- BBLN (bublin coiled coil protein)
- BCL6 (BCL6 transcription repressor)
- BSPRY (B-box and SPRY domain containing)
- C5 (complement C5)
- CA12 (carbonic anhydrase 12)
- CASP8 (caspase 8)
- CASQ2 (calsequestrin 2)
- CCL25 (C-C motif chemokine ligand 25)
- CENPC (centromere protein C)
- CFP (complement factor properdin)
- CHAF1B (chromatin assembly factor 1 subunit B)
- CHST5 (carbohydrate sulfotransferase 5)
- CNGB3 (cyclic nucleotide gated channel subunit beta 3)
- CNTN1 (contactin 1)
- COL11A2 (collagen type XI alpha 2 chain)
- COPS7A (COP9 signalosome subunit 7A)
- CPA4 (carboxypeptidase A4)
- CPNE6 (copine 6)
- CRB1 (crumbs cell polarity complex component 1)
- CRTAP (cartilage associated protein)
- CRTC3 (CREB regulated transcription coactivator 3)
- CSF2RA (colony stimulating factor 2 receptor subunit alpha)
- CTRB2 (chymotrypsinogen B2)
- CZIB (CXXC motif containing zinc binding protein)
- DBNDD1 (dysbindin domain containing 1)
- DICER1 (dicer 1, ribonuclease III)
- DNAH9 (dynein axonemal heavy chain 9)
- DSG2 (desmoglein 2)
- DVL1 (dishevelled segment polarity protein 1)
- EDA2R (ectodysplasin A2 receptor)
- EID1 (EP300 interacting inhibitor of differentiation 1)
- EML3 (EMAP like 3)
- ENSA (endosulfine alpha)
- EPAS1 (endothelial PAS domain protein 1)
- EPN2 (epsin 2)
- EXOSC8 (exosome component 8)
- EZH1 (enhancer of zeste 1 polycomb repressive complex 2 subunit)
- FNBP1 (formin binding protein 1)
- FRMPD4 (FERM and PDZ domain containing 4)
- FRS3 (fibroblast growth factor receptor substrate 3)
- FSCN1 (fascin actin-bundling protein 1)
- G6PC2 (glucose-6-phosphatase catalytic subunit 2)
- GADD45A (growth arrest and DNA damage inducible alpha)
- GDI2 (GDP dissociation inhibitor 2)
- GID8 (GID complex subunit 8 homolog)
- GLO1 (glyoxalase I)
- GOLGA2 (golgin A2)
- H3C11 (H3 clustered histone 11)
- HADHA (hydroxyacyl-CoA dehydrogenase trifunctional multienzyme complex subunit alpha)
- HFE (homeostatic iron regulator)
- HINT1 (histidine triad nucleotide binding protein 1)
- HSD17B11 (hydroxysteroid 17-beta dehydrogenase 11)
- HSP90B1 (heat shock protein 90 beta family member 1)
- HSPH1 (heat shock protein family H (Hsp110) member 1)
- IFNA2 (interferon alpha 2)
- IGF2R (insulin like growth factor 2 receptor)
- IGHM (immunoglobulin heavy constant mu)
- JUN (Jun proto-oncogene, AP-1 transcription factor subunit)
- KLHL21 (kelch like family member 21)
- LIMCH1 (LIM and calponin homology domains 1)
- LOX (lysyl oxidase)
- MACF1 (microtubule actin crosslinking factor 1)
- MAPKAPK5-AS1 (MAPKAPK5 antisense RNA 1)
- MBNL1 (muscleblind like splicing regulator 1)
- MCOLN1 (mucolipin TRP cation channel 1)
- MELK (maternal embryonic leucine zipper kinase)
- MNAT1 (MNAT1 component of CDK activating kinase)
- NAXD (NAD(P)HX dehydratase)
- NPEPL1 (aminopeptidase like 1)
- NREP (neuronal regeneration related protein)
- OSER1 (oxidative stress responsive serine rich 1)
- OTOF (otoferlin)
- PHGDH (phosphoglycerate dehydrogenase)
- PKLR (pyruvate kinase L/R)
- PLS1 (plastin 1)
- PLS3 (plastin 3)
- PLSCR2 (phospholipid scramblase 2)
- PLSCR4 (phospholipid scramblase 4)
- PLXDC1 (plexin domain containing 1)
- PLXNA1 (plexin A1)
- PODXL (podocalyxin like)
- POLG2 (DNA polymerase gamma 2, accessory subunit)
- POLR3F (RNA polymerase III subunit F)
- POP5 (POP5 ribonuclease P/MRP subunit)
- PPP1R14B (protein phosphatase 1 regulatory inhibitor subunit 14B)
- PRKAG2 (protein kinase AMP-activated non-catalytic subunit gamma 2)
- PSMB8 (proteasome 20S subunit beta 8)
- PTMA (prothymosin alpha)
- QTGAL (queuosine-tRNA galactosyltransferase)
- REEP4 (receptor accessory protein 4)
- RFPL2 (ret finger protein like 2)
- RFX1 (regulatory factor X1)
- RGS5 (regulator of G protein signaling 5)
- RIMS2 (regulating synaptic membrane exocytosis 2)
- RITA1 (RBPJ interacting and tubulin associated 1)
- RPA1 (replication protein A1)
- RPA2 (replication protein A2)
- RPL18 (ribosomal protein L18)
- RPL31 (ribosomal protein L31)
- RREB1 (ras responsive element binding protein 1)
- SIKE1 (suppressor of IKBKE 1)
- SLC22A1 (solute carrier family 22 member 1)
- SLC29A1 (solute carrier family 29 member 1 (Augustine blood group))
- SLC30A10 (solute carrier family 30 member 10)
- SLC38A7 (solute carrier family 38 member 7)
- SLC3A2 (solute carrier family 3 member 2)
- SNAPC3 (small nuclear RNA activating complex polypeptide 3)
- SNX6 (sorting nexin 6)
- SOD2 (superoxide dismutase 2)
- SOX11 (SRY-box transcription factor 11)
- SPINK2 (serine peptidase inhibitor Kazal type 2)
- SPPL2B (signal peptide peptidase like 2B)
- SQLE (squalene epoxidase)
- SRGN (serglycin)
- SRPK3 (SRSF protein kinase 3)
- SSTR3 (somatostatin receptor 3)
- THAP11 (THAP domain containing 11)
- TIGAR (TP53 induced glycolysis regulatory phosphatase)
- TIMELESS (timeless circadian regulator)
- UBE3B (ubiquitin protein ligase E3B)
- WNT7A (Wnt family member 7A)
- WSB2 (WD repeat and SOCS box containing 2)
- ZBTB3 (zinc finger and BTB domain containing 3)
- ZNF586 (zinc finger protein 586)

Down-regulated or lower (50):
- ACO2 (aconitase 2)
- AHNAK (AHNAK nucleoprotein)
- AIPL1 (AIP like 1 HSP90 co-chaperone)
- ALOX5AP (arachidonate 5-lipoxygenase activating protein)
- ALPL (alkaline phosphatase, biomineralization associated)
- AMDHD2 (amidohydrolase domain containing 2)
- AP1M2 (adaptor related protein complex 1 subunit mu 2)
- ASMT (acetylserotonin O-methyltransferase)
- ATP2B1 (ATPase plasma membrane Ca2+ transporting 1)
- ATP2B3 (ATPase plasma membrane Ca2+ transporting 3)
- ATP6V0A1 (ATPase H+ transporting V0 subunit a1)
- ATP6V1F (ATPase H+ transporting V1 subunit F)
- BABAM2 (BRISC and BRCA1 A complex member 2)
- BCAR3 (BCAR3 adaptor protein, NSP family member)
- BCKDK (branched chain keto acid dehydrogenase kinase)
- BCL10 (BCL10 immune signaling adaptor)
- BDH2 (3-hydroxybutyrate dehydrogenase 2)
- BLCAP (BLCAP apoptosis inducing factor)
- BMP3 (bone morphogenetic protein 3)
- BMP7 (bone morphogenetic protein 7)
- CALU (calumenin)
- CARMIL1 (capping protein regulator and myosin 1 linker 1)
- CDC14B (cell division cycle 14B)
- DKK3 (dickkopf Wnt signaling pathway inhibitor 3)
- DOCK6 (dedicator of cytokinesis 6)
- DPT (dermatopontin)
- ECPAS (Ecm29 proteasome adaptor and scaffold)
- EIF1AX (eukaryotic translation initiation factor 1A X-linked)
- EIF5A (eukaryotic translation initiation factor 5A)
- ERG (ETS transcription factor ERG)
- FAM149B1 (family with sequence similarity 149 member B1)
- FOXM1 (forkhead box M1)
- GFAP (glial fibrillary acidic protein)
- GNAT1 (G protein subunit alpha transducin 1)
- GP2 (glycoprotein 2)
- GPR65 (G protein-coupled receptor 65)
- GPRASP3 (G protein-coupled receptor associated sorting protein family member 3)
- HAT1 (histone acetyltransferase 1)
- HBB (hemoglobin subunit beta)
- HIP1R (huntingtin interacting protein 1 related)
- HTR5A (5-hydroxytryptamine receptor 5A)
- IFNAR1 (interferon alpha and beta receptor subunit 1)
- IREB2 (iron responsive element binding protein 2)
- ITCH (itchy E3 ubiquitin protein ligase)
- LOC1720
- NRF1 (nuclear respiratory factor 1)
- NTRK2 (neurotrophic receptor tyrosine kinase 2)
- PRR14 (proline rich 14)
- RAB3GAP2 (RAB3 GTPase activating non-catalytic protein subunit 2)
- XBP1 (X-box binding protein 1)

Gene set: CPC009 HCC515 6H-geldanamycin-10.0
